CPC006 VCAP 6H-manumycin a-9.08
Homo sapiens, Enrichr library LINCS L1000 Chem Pert

Set type: genes differentially expressed after treatment with a drug or compound
Resource: https://clue.io/

Up-regulated or higher (74):
AASS, ABAT, ABCA1, ACAN, ALDH3A2, ALDOB, ALMS1, AMT, AMZ2, ANK1, ANP32E, APEH, ARHGAP26, ARL4C, ASRGL1, ATN1, ATP5F1E, BCR, BDKRB2, BICD2, BNC2, BSPRY, CANT1, CD33, CDHR1,
CDX1, CEP97, CNOT4, CYLD, DBH, DCLK1, DCUN1D4, DICER1, DMWD, DTL, ELOC, EML3, EP300, ERGIC3, ERLIN1, FKBP1A, GLRA3, GORASP2, GSK3A, HDC, HEBP2, HSP90B1, HSPH1, IGHM, IL17RC,
INVS, ITGA8, ITGB3, KLHL21, LOXL1, MAGEB2, MELK, NR0B1, NR0B2, NREP, OAS1, PHGDH, PTK2B, RAB27A, REG1CP, RNF34, RNMT, SLC35F6, SYNGR3, TADA3, TMEM258, WASHC3, XK, ZNF586

Down-regulated or lower (63):
ABCE1, ADAMTS7, AKR1C1, AKT3, ALDH3B1, ALG12, ALG6, ANAPC5, APMAP, APOBEC3A, ATP6V0E1, BAZ2A, BCS1L, BICD2, BRD3OS, CAD, CALU, CCDC30, CDC14B, CDH6, CENPS, CHCHD7, CMPK1, CNOT8, COPS8,
CPNE3, CTSE, DGCR6L, DPT, DUSP7, EIF1AX, EIF3G, EYA2, FAM149B1, FRMPD1, FTSJ1, GMDS, GPR135, GPR161, GRIN1, GUF1, GYG2, H4C4, HBS1L, IDH1, IFT81, IL27RA, INHBE, ITFG2, KIAA0509,
KLHDC8A, LIMCH1, MTERF3, OPLAH, PGM5, PPP1CA, PREPL, RBPMS, TGFBR2, TMEM132A, TMEM230, TRAPPC6A, ZNF451
